Organism: Homo sapiens
Source: CM4AI KOLF21J CRISPRi Gene Perturbation Atlas, Harmonizome

Up-regulated genes (291):
ABO, ABTB1, ACOT1, ACTA2, ACTG2, ADAM21, ADGRD1, ADH1A, ADRA2A, AGR2, AJM1, AK3, AKAP5, AKR7L, AP1S1, APOA1, ARFGAP1, ARHGAP29, ATAD3C, BABAM2, BARX1, BDKRB2, BMP6, BRINP3, C2orf92,
C6orf52, C9orf152, CACNA1F, CASP4, CATIP, CBX5, CCDC106, CCDC152, CCDC194, CCND3, CEACAM21, CEP72, CES4A, CFAP119, CFAP126, CFAP69, CFB, CHST5, CLASRP, CLEC19A, CLEC4C, CLSTN2, CLVS1, CRHBP, CROCC2,
CRYGS, CSGALNACT1, CSNK2A3, CTSS, CYP2C19, CYP4A22, DDX4, DDX5, DENND2C, DEUP1, DLX4, DNAJC16, DNAJC3, DNMT3A, DTD1, DUSP28, DUSP29, DYDC2, EBF3, ECHDC1, EEF1A1, EFNB1, ELOVL5, ENHO, EPHA6,
EPS15, ERFE, ERICH6B, ETV3L, EXOC3L4, F11R, FAM181B, FAM86B2, FAM90A26, FCSK, FER1L6, FGFR2, FGR, FICD, FKBP11, FKBP15, FOXP3, FPGT, FRMD7, FRMPD1, FRMPD3, FXYD3, FZD9, G0S2, GABRD,
GALR2, GCOM1, GLRA3, GMCL1, GPRC5A, GRIN2C, GSTA1, GSTM5, GYPA, GYS2, H2BC10, H4C12, HMGB4, HPX, HSP90B1, HSPB6, ICAM5, IFI16, IL17D, IL22RA1, ITGBL1, IYD, IZUMO3, JAKMIP1, KCNA5,
KCTD11, KCTD15, KDM2A, KIAA1614, KLRG2, KY, L3MBTL4, LDB3, LDHC, LGR6, LHX2, LHX5, LIPH, LOC107986837, LOC124904542, LOX, LRRC24, LRRC32, LRRC43, MCF2L, MEIOB, METTL26, MFAP5, MIOX, MLLT10,
MRPL53, MS4A13, MT1E, MUC6, MYH15, MYL5, MYOM3, NACC1, NDRG1, NELL1, NLRC5, NLRP3, NME8, NPB, NPIPA9, NT5C1B, NTRK1, NXPH4, OR2A7, OR2L2, OR56A3, OSTC, OXCT2, PAAF1, PARD3,
PARP3, PCDH17, PCDH8, PCDHB16, PCDHGA1, PCDHGA3, PCDHGA9, PCDHGB2, PCDHGB7, PDE6C, PDIA4, PDRG1, PITX2, PLCD4, PLCL1, PLCXD1, PLD4, PLGLB1, PLS3, PNLIPRP2, POU4F1, PP2D1, PPIAL4H, PPP1R26, PPP2R5B,
PPP4R2, PRDM7, PRLHR, PROZ, PRR4, PRSS21, PTGDR, PTPN7, RAB3IL1, RAMACL, RAMP3, RGL4, RGS8, RHEX, RMP24, ROBO4, RORA, RPS18, RPS21, RSPH10B, RYR3, S100B, SAPCD1, SCN1A, SCNN1A,
SEC11C, SECISBP2L, SERPINB4, SERTM2, SHC2, SHOX2, SLC22A14, SLC22A9, SLC26A8, SLC28A2, SLC35F6, SLC6A1, SLITRK3, SMIM43, SND1, SOX15, SPATA16, SPATA31H1, SPATA32, SPCS2, STAB2, SULT6B1, SV2C, SYT15, SYTL4,
TACR2, TAS2R46, TEDC2, TESPA1, TEX46, TEX52, TFAP2C, TFF3, TGFB2, THAP7, THSD8, TMED7, TMEM138, TMEM220, TMEM74B, TMEM81, TMEM82, TNFSF10, TPPP, TRPC7, TTLL12, TTLL2, USP45, VEGFA, VEGFD,
WASHC1, WFDC1, WFDC13, WWP2, YIPF7, YPEL4, YY2, ZCCHC18, ZGLP1, ZNF226, ZNF285, ZNF319, ZNF528, ZNF672, ZNF99, ZP1

Silenced gene: SEL1L
